GSE236502 1 V 0 PACLITAXEL HUMAN
Homo sapiens, Enrichr library RummaGEO DrugPerturbations 2025

Study: GSE236502
Set type: genes differentially expressed after treatment with a drug or compound
Resource: https://rummageo.com/

Up-regulated or higher (9):
MT1HL1 RRAGD NRXN3 INA ARRDC3 MMP8 GRM1 TSC22D3 SGK1

Down-regulated or lower (22):
BOLL CNTNAP3C ANO1 GAS2L3 SPC24 POC1B-GALNT4 CLCA1 GKN2 REP15 PRSS51 GPR63 ZACN TRIM40 KLRC1 KCNA6 CFAP161 SLC2A2 H3C7 CLCA2 B3GNT6 C9orf50 ATOH1
